# Docetaxel (Trihydrate)_NCI-H23

Organism: Homo sapiens
Source: Harmonizome dataset Tahoe Therapeutics Tahoe 100M Perturbation Atlas
Set type: drug perturbation
Association: gene-drug perturbation associations by differential expression of gene following drug perturbation
Measurement: gene expression by RNA-seq

Docetaxel (Trihydrate) perturbation in NCI-H23 cell line (Tahoe Therapeutics)

Increased expression (100):
TXNRD1 KDM2A POLR2A TOP2A RTN4 EEF2 KPNA4 TRIO PABPC1 ARID2 ZFAND3 TRIP12 TPM3 MKI67 YES1 CCNL1 PCBP2 NUP153 NCKAP1 EEF1A1 SRPK1 XPO1 PSME4 NFAT5 PRKDC
PPP3R1 SFPQ SRGAP1 MED13L CAPRIN1 JMJD1C SRPK2 PTK2 WDR43 KDM3A SINHCAF PPP6R3 CDYL CPNE8 COG5 MARCHF4 SPRED2 UBE2H FOXJ3 NUP58 EIF4B YWHAZ IL6ST SPAG9 KCMF1
NCAPG2 NAMPT HSP90AB1 KMT2E TBK1 GATAD2B UBC CUL3 DLGAP5 CLTC MACF1 USP9X BBX ZNF292 IGF2BP3 CENPF MSH6 UAP1 RUSC2 ADAM17 NPM1 ENO1 NOP58 MEMO1 MELK
PPP2R2A RASAL2 ADAM9 SLMAP KDM6A KMT2C RB1CC1 CRIM1 SENP6 GPHN ATXN2 TFG ECPAS MSN PTEN LRPPRC ATP2C1 FAM168A SMCHD1 PTPN11 SPPL3 PAWR FCHSD2 MNAT1 NEK7

Decreased expression (100):
- AKAP12 (A-kinase anchoring protein 12)
- ITPR2 (inositol 1,4,5-trisphosphate receptor type 2)
- PTMA (prothymosin alpha)
- GAPDH (glyceraldehyde-3-phosphate dehydrogenase)
- TMSB10 (thymosin beta 10)
- YBX3 (Y-box binding protein 3)
- MCL1 (MCL1 apoptosis regulator, BCL2 family member)
- PDE10A (phosphodiesterase 10A)
- RPS21 (ribosomal protein S21)
- RPS8 (ribosomal protein S8)
- ACTG1 (actin gamma 1)
- THSD4 (thrombospondin type 1 domain containing 4)
- IMMP2L (inner mitochondrial membrane peptidase subunit 2)
- MTHFD1L (methylenetetrahydrofolate dehydrogenase (NADP+ dependent) 1 like)
- PRELID2 (PRELI domain containing 2)
- EIF4G3 (eukaryotic translation initiation factor 4 gamma 3)
- MDGA2 (MAM domain containing glycosylphosphatidylinositol anchor 2)
- RPL35A (ribosomal protein L35a)
- AFF3 (ALF transcription elongation factor 3)
- RPL26 (ribosomal protein L26)
- TPT1 (tumor protein, translationally-controlled 1)
- RPLP1 (ribosomal protein lateral stalk subunit P1)
- WWOX (WW domain containing oxidoreductase)
- MT2A (metallothionein 2A)
- GBE1 (1,4-alpha-glucan branching enzyme 1)
- HLA-B (major histocompatibility complex, class I, B)
- CSGALNACT1 (chondroitin sulfate N-acetylgalactosaminyltransferase 1)
- SHANK2 (SH3 and multiple ankyrin repeat domains 2)
- RPS3 (ribosomal protein S3)
- RPLP2 (ribosomal protein lateral stalk subunit P2)
- MYL12B (myosin light chain 12B)
- RPS29 (ribosomal protein S29)
- TANC2 (tetratricopeptide repeat, ankyrin repeat and coiled-coil containing 2)
- RYR3 (ryanodine receptor 3)
- RPS19 (ribosomal protein S19)
- AEBP2 (AE binding protein 2)
- AGAP1 (ArfGAP with GTPase domain, ankyrin repeat and PH domain 1)
- RNF213 (ring finger protein 213)
- VIM (vimentin)
- HSP90B1 (heat shock protein 90 beta family member 1)
- RPL37A (ribosomal protein L37a)
- RPL34 (ribosomal protein L34)
- WNT2B (Wnt family member 2B)
- RPL11 (ribosomal protein L11)
- RAD51B (RAD51 paralog B)
- EGR1 (early growth response 1)
- KCNMA1 (potassium calcium-activated channel subfamily M alpha 1)
- PRH1 (proline rich protein HaeIII subfamily 1)
- HMGA2 (high mobility group AT-hook 2)
- PFN1 (profilin 1)
- RPL9 (ribosomal protein L9)
- RPL36 (ribosomal protein L36)
- RPL23 (ribosomal protein L23)
- RPL12 (ribosomal protein L12)
- RPL38 (ribosomal protein L38)
- YWHAB (tyrosine 3-monooxygenase/tryptophan 5-monooxygenase activation protein beta)
- RPS27A (ribosomal protein S27a)
- RPS15 (ribosomal protein S15)
- NCOA7 (nuclear receptor coactivator 7)
- RPS12 (ribosomal protein S12)
- ATG7 (autophagy related 7)
- CAVIN1 (caveolae associated protein 1)
- RPS27 (ribosomal protein S27)
- RPL5 (ribosomal protein L5)
- HSP90AA1 (heat shock protein 90 alpha family class A member 1)
- PITPNC1 (phosphatidylinositol transfer protein cytoplasmic 1)
- BASP1 (brain abundant membrane attached signal protein 1)
- INTS6 (integrator complex subunit 6)
- ATP5F1E (ATP synthase F1 subunit epsilon)
- RPS6 (ribosomal protein S6)
- ATP11A (ATPase phospholipid transporting 11A)
- VCL (vinculin)
- ZBTB20 (zinc finger and BTB domain containing 20)
- MBD5 (methyl-CpG binding domain protein 5)
- EIF5B (eukaryotic translation initiation factor 5B)
- ERO1A (endoplasmic reticulum oxidoreductase 1 alpha)
- GRAMD1B (GRAM domain containing 1B)
- ATRX (ATRX chromatin remodeler)
- DNAJA1 (DnaJ heat shock protein family (Hsp40) member A1)
- RPL31 (ribosomal protein L31)
- ATP1B3 (ATPase Na+/K+ transporting subunit beta 3)
- RPL32 (ribosomal protein L32)
- RPS4X (ribosomal protein S4 X-linked)
- RPL37 (ribosomal protein L37)
- MYL12A (myosin light chain 12A)
- ATXN1 (ataxin 1)
- TRMT11 (tRNA methyltransferase 11)
- RPL19 (ribosomal protein L19)
- WWTR1 (WW domain containing transcription regulator 1)
- IER3 (immediate early response 3)
- DOCK5 (dedicator of cytokinesis 5)
- HDAC4 (histone deacetylase 4)
- TAS2R14 (taste 2 receptor member 14)
- TPI1 (triosephosphate isomerase 1)
- DDX17 (DEAD-box helicase 17)
- DENND5B (DENN domain containing 5B)
- PDLIM5 (PDZ and LIM domain 5)
- SVIL (supervillin)
- LOXL2 (lysyl oxidase like 2)
- RPL30 (ribosomal protein L30)
